Organism: Homo sapiens
Source: Harmonizome dataset NIBR DRUG-seq U2OS MoA Box Gene Expression Profiles
Set type: drug perturbation
Association: gene-drug perturbation associations by differential expression of gene following drug perturbation
Measurement: gene expression by RNA-seq

Increased expression (8):
- PPDPF (pancreatic progenitor cell differentiation and proliferation factor)
- SF3B6 (splicing factor 3b subunit 6)
- GAST (gastrin)
- PCBP2 (poly(rC) binding protein 2)
- ATP5F1E (ATP synthase F1 subunit epsilon)
- ANO9 (anoctamin 9)
- VWDE (von Willebrand factor D and EGF domains)
- DHPS (deoxyhypusine synthase)

Decreased expression (11):
- POLR3D (RNA polymerase III subunit D)
- AGBL5 (AGBL carboxypeptidase 5)
- TCF7L1 (transcription factor 7 like 1)
- OSBPL5 (oxysterol binding protein like 5)
- ATP6V1B2 (ATPase H+ transporting V1 subunit B2)
- SORBS3 (sorbin and SH3 domain containing 3)
- HEMK1 (HemK methyltransferase 1, mitochondrial release factors N(5)-glutamine)
- RPN1 (ribophorin I)
- REXO5 (RNA exonuclease 5)
- PLK1 (polo like kinase 1)
- BABAM2 (BRISC and BRCA1 A complex member 2)

Gene set: AD-32-RF17_0.01uM
Dose=0.01uM, (3s,4r,5r)-N-Cyclopropyl-N'-[(2r)-1-Ethoxy-4-Methylpentan-2-Yl]-4-Hydroxy-N-[5-(Propan-2-Yl)pyridin-2-Yl]piperidine-3,5-Dicarboxamide, Renin Inhibitors;direct renin inhibitor targeting REN (Novartis, 25143506)
Link: https://pubchem.ncbi.nlm.nih.gov/compound/25143506
